Perturbed factor: KLF5 (DataSet_03_150)
Species: Homo sapiens
Database: KnockTF
Method: differential expression after knockdown or knockout of a transcription factor or cofactor; direction is not given

Most changed genes, in the source's order (500):
MMP1, C2CD4A, LAIR2, CEACAM8, CXCL11, SAXO2, MGC27382, PAEP, GBP5, TNNC1, FAM81B, MMP10, KCND2, CYP4F2, USP26, SFTA3, AGBL2, F5, IL26, DUOX2, DTHD1, CES1P1, TRIM22, PABPC5, INHBA,
ZNF404, KIAA0087, WASF1, RGS18, KRT13, LYPD3, RNASE2, SLC5A4, MSTN, KRT23, OR2W1, SNORD114-3, PXDNL, SEPTIN3, OCM2, TEX12, PDGFRL, MUC2, SRRM5, DMRT1, PHACTR3, LINC02915, TAAR9, DCAF12L2, KRT1,
CXCR2, PCBP3, VEGFB, BTBD16, RSPO2, INSC, HTN1, H1-5, HPSE2, LGALS1, SIRPB2, DCAF4L1, RANBP3L, C8G, DYDC2, ANGPT2, SPMIP2, MLC1, MYH16, KRTAP17-1, GRIA1, RGS7BP, SLITRK6, DNAJC12, FAT4,
HMCN1, CDH17, BPESC1, ABCA4, TECRL, FETUB, APLN, HSPA2, SLC47A1, RHCG, NFE2, EMILIN3, PTX3, MAGEA11, C7orf57, PATE2, CD69, MIXL1, RFPL3S, CHN1, FSIP2, CD207, CXCL9, STATH, ZNF423,
ZNF470, MRC1, TBC1D4, DDI1, NOG, TAS2R10, CHRM1, CASQ2, IRX4, DNAJB7, HUNK, GPHB5, SYTL5, CFAP126, SLC7A10, ARSJ, UBE2DNL, AMIGO2, CCDC102B, TUBA8, PDZD9, ACOT12, TCF7L1, PDZK1, HSPB9,
AADACL2, MYCT1, MAGEC3, CPA3, KIRREL3, CTF1, TRANK1, C1orf105, CCDC89, SMTNL1, GPR63, RAPSN, TSPYL5, OR2B3, LOC100128288, OR1A1, DACT1, DSG3, GNG8, PSCA, MGC15885, CFAP161, RAET1E, BHMT2, TCL1B,
MC2R, ASB17, DNM1P41, FAM169BP, LGALS2, RAD21L1, LINC02870, ZC3H12C, DMRTA1, SSX2B, CXCL13, ANKRD7, CCDC160, SLC25A31, PDE6A, ZNF713, PLCD1, CSGALNACT1, HLA-DPB2, PXDN, SPAG6, MDGA2, H2BC3, ASIP, MUCL1,
FLJ39080, RAB4B, CD37, PLGLB2, HS3ST3A1, LOC100132077, EPYC, FRMPD1, RIT2, BCAT1, GRK7, GZMA, TOX, HTR1A, SNAI2, BTNL8, PKD1L1, TIMP4, GUCA2A, FXYD7, KRTAP3-3, GUSBP1, RAB40AL, CYP2C8, LINC01590,
POU5F2, SEMA3A, ANGPTL6, TERB1, CNTN3, SBSN, ITGA2, CCL16, CFHR4, SPRR1B, NR4A2, CCDC140, UMODL1, TBR1, LRRC3B, GNGT1, ANKRD1, PLA2G1B, PCDHGB7, S100A1, PLAU, GAS8-AS1, CDO1, SCEL, KRTAP9-9,
KRT25, GABARAPL1, MS4A12, CCR4, CELA3B, SRPK3, FCAMR, CSMD3, SOX21, TEKT5, AADAT, SSTR5, IGFL1, INE1, SUN3, LIM2, IFNA8, HAS3, CDH9, FKBP7, OLIG1, ZNF157, KIR2DS4, MAGEH1, SLC30A10,
KCNA5, THBD, HS3ST2, CYP2F1, CHST6, MS4A2, CPN1, RBP2, TLR8, FAM110C, AGRP, IL23A, ZNF140, ELL2, CTTNBP2, OR2J3, REG1B, HOXD8, TCHH, TRPV4, KERA, GJA1, HAL, LRRC4C, LOC100379224,
ALKBH3, C1QTNF2, TTR, KHDRBS2, LANCL3, HYMAI, LINC02860, ELANE, F13B, DLEU7, KIAA1586, SLC35F3, BBS5, KRTAP7-1, COL21A1, TRIM63, KCNH7, DMRTB1, SLPI, S100A4, SELP, LIN7A, RPL13AP17, HIPK4, LUM,
BBOX1, KRT15, CYTIP, IBSP, GPR183, CALML6, KCNJ11, SUCNR1, PLA1A, CXCL10, SSC5D, SYT14, FAM194C, KLRA1P, RLN1, TKTL1, NLRP14, CLUL1, ANO8, PNLIP, CSF2RB, IZUMO2, OLFML3, ANKFN1, WDR87,
MIA2, TPRG1, KCNJ13, TRIM71, SLC45A1, LOC375196, SORCS2, NLRP10, AGXT2, SRPX, SLC18A1, AMDHD1, RGS9BP, PROC, FGF20, CRCT1, GPR25, NLRP7, TFF3, ENHO, PDE6C, TNNT2, FAM186B, PDILT, KLF1,
WFDC9, SEL1L2, SEMA3G, USP29, IL13RA2, SPATA16, GNAT3, CFAP57, CHST8, DPY19L2P4, SLC2A12, MSH4, ANTXR2, FUZ, IL11, ARHGAP36, SNAI1, TAS2R8, C8B, TFDP3, FABP1, BHLHE22, DCST1, CHL1, USP51,
SEMA6A, H1-6, CYP4F3, ALDH3A1, FAT2, OR7A17, MRGPRX3, MAGEA4, LOC646903, PHKA1, TUBA1A, CLDND2, PRTN3, GDAP1L1, STARD6, H2BC11, FLJ12825, PLPPR5, CIMAP1C, BEND5, AKAP12, ANKRD45, C1orf87, TNFSF18, CCDC83,
DYNC1I1, LPAL2, KCTD12, GDF10, PTHLH, SLC27A6, UGT2B28, CTNNA2, RGS2, ADAMTSL5, LOC100288123, ABCD2, ZNF256, RACGAP1P1, SLC25A18, SERPINB4, PEBP4, CDC14C, PANX3, SELE, KCNK10, RNF182, PALM2AKAP2, MGC2889, IRAK2,
TBC1D28, PDCD1, TIAM1, SFTPD, ZNF425, PPY2P, WWC2, FXYD6, SHISA7, SPARCL1, TXK, DNAI3, INMT, ZC3HAV1L, IL4I1, RAC2, PRR9, PROX2, ENPP5, PDCL2, SERPINE1, GGT1, LOC154761, CFTR, H2BC13,
GPR174, CYP2J2, GRM6, RNF25, SCRG1, IL2, SCUBE2, TSPAN11, C2orf81, SHISA3, IFT70A, RAPGEF3, PARP3, MPO, FBXO24, IL1RN, FRMD6, CELA3A, HHAT, IL12A, RSPO4, BEX4, CRB2, PRG4, PCK1,
CDKN2B, KIR2DL1, ZNF883, LOC284294, ATXN3L, EN1, CARTPT, CD5L, CYP27C1, CTRB2, XKR4, LOC340357, C3orf62, HMGCLL1, DGKZ, FER1L5, HEY1, IFIT1, PCDHGC5, NKX3-2, QRFPR, NKG7, DEFB1, ZNF529, TM4SF4
